# ESR2 knockdown 96h A549

Organism: Homo sapiens
Source: Enrichr library L1000 Kinase and GPCR Perturbations
Set type: genes differentially expressed after knockdown, knockout, mutation or overexpression of the named gene
Resource: https://clue.io/

Up-regulated or higher (300):
PIWIL2, PRO2964, GPR173, S1PR2, POFUT2, H3C1, PIK3C3, HNRNPA3P1, PPP4R2, LCOR, PPARA, RRH, OR2B2, GNL3LP1, GOLGA8G, HRK, TMEM8B, ZXDB, ZNF749, DNAH9, BTC, ITGA9, IFNA5, CCNJL, DELE1,
MCFD2, OTOF, AFF2, CCDC121, HERC2P3, PMCH, NPR2, DHX34, WNT1, AFAP1, PPP4R4, N4BP1, ZNF696, TEX41, PDE12, ADAM30, PLS1, RARS2, GHRHR, KHDC4, SP3P, KCNA4, SLC38A7, TONSL, R3HCC1L,
CAMK1G, MEP1B, ANXA11, KIR3DL1, EPB41L5, COL19A1, H4C7, GALR3, TMC7, MSH3, ADORA1, KCNQ2, RAB36, SH2B1, GAGE1, MORC2, LLPH, SIRT4, LOC441601, RIPK1, KRT37, PSG11, KIR2DS4, TACR2, PCDHA10,
NDOR1, TTC22, SSX7, C5AR2, KIAA1654, NOVA2, OSBPL7, IL5RA, RADX, SCRT1, NOTCH3, GSG1, HDGFL3, MGC2889, CHRNB3, LINC00474, EPS15L1, TMCO6, CEP104, NOP14-AS1, GRM7, ZPR1P1, NR2F6, HOXA2, MC1R,
TRIM10, MICOS10P1, FGF22, OR2H1, CTSS, EPHA5, PAX3, GRTP1, TAF1C, GPR25, MAPK11, CTAGE11P, CCZ1, AP3M2, LOC100093698, NME1, MIF, ZNF821, GUCY1A2, KIAA1661, EXTL1, AVPR1A, DOCK6, FN3K, MIEF1,
DNAAF1, STAM2, SBF1, ZNF79, EPM2A, KCNB1, RPS28, GNAT1, CNOT2, HP, LPAL2, MMP27, GNL3L, ARHGEF9, HPS1, IL19, PPP1R12B, SEMA4F, GPR75, HOXD9, SLC25A42, SGSM2, MED12, MAGIX, PRPS1L1,
HLA-DRB4, MLLT10, FGF8, KXD1, RAVER2, ATXN8OS, PGLYRP4, H4C2, OR10J1, TAF9, CKB, ARL15, OR7E19P, CHRNE, NPY2R, POMC, HCN4, RARB, H4C13, SLC35A1, GIT2, WRNIP1, ST20, SHOX, TAPT1,
HHLA1, LOC730227, PKDREJ, NCR2, ACKR4, FSHB, PCDHA6, ZFR2, CRHR2, PLEKHA2, GH2, APBA1, PDE6H, POU1F1, VPS11, GTF2F1, SYNGR1, SPAM1, ZMYM5, RNF216, MOGAT2, GRM5, SCAND2P, ABL2, RBMXL2,
MLNR, TRIM46, BMP3, MUS81, EGR4, DIAPH2-AS1, KLHDC2, NCLN, OR1G1, MGC2752, RCVRN, PDE6A, ZNF343, SPRYD7, ZNF484, COX10, KRI1, NDUFAF5, TF, SLC22A13, NAA40, DUX4L8, GARNL3, PCLO, CYLC1,
ADCY10, MOCS3, XPNPEP1, TRMT1, SULT1E1, SNTG2, KIF25-AS1, OPRK1, TSPAN2, SLC8A1, MAU2, KLRC4, CACNA1C, IL9R, SLIT1, MBD1, CRTC1, THPO, ATG4B, FSCN2, MYO3A, ARSD, ZNF549, SPAG8, DCAF13,
USP29, KLHL35, KIR2DS1, TGFBRAP1, LZTS1, RFPL1S, SMG7-AS1, NUFIP1, SNCAIP, IRAK3, TAS2R14, EMSY, OR2J3, TNFRSF4, CCDC82, XPO4, FAM204A, ADAMTS6, MTNAP1, TRPM1, BTG4, SHC3, NT5DC3, RBM19, CERNA1,
HR44, HCRTR1, TM4SF5, RPL7, PSG3, TUBG2, TECTA, GLE1, TREM1, ZNF614, USP27X, LOC92249, RNF2, HCG4B, TAS2R16, MTAP, LMF2, GOSR2, ELP1, CMA1, MTNR1A, CRYBB2P1, OR2J2, ECE2, PDE1C

Down-regulated or lower (300):
ABCA7, ABCB8, ABCC2, ACAD10, ACTG1, ADAM20, ADAMTSL4, ADGB, ADRB1, AGER, AGFG2, ALOX12B, ALOXE3, ANGEL2, ANKS1B, APBB2, APEX1, ARHGAP26, ARID4B, ASF1B, ATP2B3, ATP5MG, ATP6V0A2, B3GAT3, BCAS3,
BLVRA, BORCS6, BTD, BTN1A1, C1QBP, C22orf31, CACNA1D, CBLB, CBX8, CCDC30, CCDC40, CCDC9, CCHCR1, CCIN, CCL24, CD226, CDC25C, CDKL2, CDKL5, CENPO, CEP131, CEP135, CEP152, CFAP70, CHMP1A,
CHRNA2, CHRNA9, CLBA1, CMKLR1, CNTRL, COMMD8, COQ10B, CPNE7, CRB1, CRYGC, CYP2A7P1, DAG1, DARS2, DCAF15, DCLK2, DDO, DHRS12, DKFZP434A062, DNAJC16, DPYSL4, DYRK1A, ECH1, EMC1, EMC3, ENTPD2,
EPHA1, EVPL, FAM3A, FANCA, FBXO24, FGF17, FLJ11710, FMNL1, FOXB1, FOXD2, FOXL1, FOXN1, FSHR, FSTL4, FZR1, GALK2, GBF1, GDF15, GEMIN7, GJA1, GLI1, GPR31, GPRIN2, GRB10, GRIP2,
GSN-AS1, GTF2IRD1, HDAC7, HERC5, HFE, HLCS, HOXC13, HR, HROB, HS2ST1, HTR1A, HTR5A, IBA57, ID2B, IFNAR2, IKZF4, IL17RC, IL22RA1, IL23A, INCENP, INKA2, INO80D, INTS5, IRS4, KCNA2,
KCNJ14, KCNK7, KCNQ4, KCTD2, KDM3B, KIF20B, KIF24, KIR2DL5A, KLK15, KSR1, LENEP, LHB, LILRA6, LILRB3, LIMK1, LINC01711, LMO7, LOC100130741, LOC100287483, LOC100506571, LOC57399, LONRF3, LPAR4, LRRC23, LRRC75B,
MADCAM1, MATN1, MBD3, MGAT5, MIIP, MINAR1, MKRN2, MKS1, MNX1, MTMR14, MYBPC3, MYCBP2, NDST4, NFKBIB, NRP2, NUBP2, NUP214, NUP54, OGG1, OPRL1, OR10C1, ORMDL2, P2RX2, P3H3, PACC1,
PADI1, PART1, PATJ, PCBD1, PCDHA2, PDCD6IP, PECR, PFKFB2, PFN1, PHB2, PIN1P1, PKD2L1, PKMYT1, PLA2G3, PLAC4, PLSCR1, PLXNC1, PODXL2, POU3F4, PPARD, PRKAR2A, PRY, PSMB6, PTDSS1, PUM1,
RAB3D, RAB3IL1, RABL3, RAF1, RASSF1, RBBP5, RBP3, RCE1, RECQL4, RENBP, RFX2, RGR, RIT1, RPL23, RPL30, RPLP1, RPN1, RPS13, RPS29, RPS4X, RPS6, RRP7A, RSPH14, RUVBL1, SCGB1D2,
SCN2B, SCNN1G, SDAD1, SEMA7A, SETD2, SFRP5, SH3BP1, SHBG, SIGLEC7, SIRPB1, SKP1, SLC11A1, SLC50A1, SLCO5A1, SMAD6, SMARCD1, SMOX, SNW1, SP110, SPG21, SPN, SPPL2B, STOML2, STRA13, STXBP2,
SUMO4, SVIL, SYNE2, TAB1, TADA3, TAS2R7, TBL1XR1, TBX4, TBXAS1, TBXT, TCF3, TCP10L, TEDAR, TELO2, TFAP4, THADA, THAP3, TMCO1, TMEM160, TMEM186, TOP3A, TRAF2, TRMO, TRPC7, TTC12,
TTC21B, TUB, TUBA1C, TUBA3C, TUBA4B, TUBA8, TXNRD1, UCP3, ULBP1, USP33, VSIG10, WDR62, WNT7A, WNT8B, XAB2, XRCC1, YLPM1, ZFP37, ZIC4, ZNF324B, ZNF609, ZNF639, ZNF646, ZNF76, ZWINT
